# CPC002 VCAP 24H-r(+)-6-bromo-apb-10.0

Organism: Homo sapiens
Source: Enrichr library LINCS L1000 Chem Pert
Set type: genes differentially expressed after treatment with a drug or compound
Resource: https://clue.io/

Up-regulated or higher (80):
ARHGAP33, NTRK2, ANGPT2, DDX19A, DCUN1D4, MTMR7, APRT, CAPRIN1, SYK, HEMK1, PSMA7, CD27, AKR1C3, ANK2, INHBE, IDH2, ADAR, FAM182B, PMEPA1, GLP1R, AZGP1, ATG12, MAPKAPK5, IFT81, ISOC1,
GHR, KCNF1, KNL1, EHD1, LAGE3, CPA2, EIF1AX, ARID3B, NUCB2, MYLK, EIF5A, NRIP3, CD74, TAX1BP1, AGO2, CDK10, GNAQ, ASB4, KIFBP, BOP1, PTK2B, HBB, APOE, GNA15, XBP1,
CDHR1, ATXN10, FAM163A, COX7C, ASF1B, CYP39A1, PBX1, BABAM2, PKIG, ARIH1, RFC5, ERLIN1, TMCO1, DDX27, OXCT1, ARHGEF7, CDC16, FAM234B, GINS3, BTG3, ARHGAP32, ANK1, DCAF11, CBLL1, NBR1,
CPA1, ADA, BAZ2A, MEIS3P1, WASHC3

Down-regulated or lower (31):
- NR3C1 (nuclear receptor subfamily 3 group C member 1)
- ADAMTS7 (ADAM metallopeptidase with thrombospondin type 1 motif 7)
- AAK1 (AP2 associated kinase 1)
- ZNF839 (zinc finger protein 839)
- PMS2P3 (PMS1 homolog 2, mismatch repair system component pseudogene 3)
- NPAS2 (neuronal PAS domain protein 2)
- NFKBIE (NFKB inhibitor epsilon)
- PKLR (pyruvate kinase L/R)
- CEP290 (centrosomal protein 290)
- FRZB (frizzled related protein)
- KTN1 (kinectin 1)
- GGA2 (golgi associated, gamma adaptin ear containing, ARF binding protein 2)
- MAP2K7 (mitogen-activated protein kinase kinase 7)
- ADAM17 (ADAM metallopeptidase domain 17)
- ADH5 (alcohol dehydrogenase 5 (class III), chi polypeptide)
- PDE4DIP (phosphodiesterase 4D interacting protein)
- NR0B2 (nuclear receptor subfamily 0 group B member 2)
- ARHGAP25 (Rho GTPase activating protein 25)
- DOCK6 (dedicator of cytokinesis 6)
- EFHD1 (EF-hand domain family member D1)
- NR0B1 (nuclear receptor subfamily 0 group B member 1)
- CHRNA3 (cholinergic receptor nicotinic alpha 3 subunit)
- KLK13 (kallikrein related peptidase 13)
- NFIB (nuclear factor I B)
- GNL3L (G protein nucleolar 3 like)
- GTF3C2 (general transcription factor IIIC subunit 2)
- KCNK5 (potassium two pore domain channel subfamily K member 5)
- ASIC2 (acid sensing ion channel subunit 2)
- NSUN6 (NOP2/Sun RNA methyltransferase 6)
- SLC27A3 (solute carrier family 27 member 3)
- ITGA2B (integrin subunit alpha 2b)
